GSE150134 1 V 0 FLUOROURACIL HUMAN
Homo sapiens, Enrichr library RummaGEO DrugPerturbations 2025

Study: GSE150134
Set type: genes differentially expressed after treatment with a drug or compound
Resource: https://rummageo.com/

Up-regulated or higher (1518):
TFAP2A, NDST1, SLC6A4, CILK1, DNM2, TMTC3, FMNL2, C9orf152, BTN3A1, FASTKD1, PIKFYVE, CRACD, ZNF91, SAMD5, SLC12A2, CPVL, PRSS22, TMTC2, B4GALNT1, FLNB, LYPD6B, MTUS2, PRICKLE3, SLTM, TSPAN1,
AGO2, GPA33, GDPD1, ZNF496, ARHGAP18, MDFIC, TMX3, TRPV2, ANAPC4, ANKRD27, RAPGEF6, ZNF396, RPS28, TSPOAP1, CPNE2, EEIG1, ALPK3, MSI1, RDH10, SOWAHB, TNS4, SH3YL1, TCF7L1, DOCK6, RFX7,
ATP7A, PLAAT4, HIVEP3, KIT, MLPH, PRKCSH, ARHGAP44, PSD3, FXYD1, AVIL, VAMP4, PODXL, ADGRL1, MORC3, DIO3, FYCO1, SLC39A6, BLVRB, MINK1, ASMTL, TOX4, DSC3, NDUFAF7, BRWD3, ARL6,
FREM1, HS2ST1, CYP2J2, HSH2D, ARHGAP40, ANTXR2, NTN4, C1QTNF1, SLC7A2, USP2, MCOLN2, DMXL1, FA2H, SELENOP, WFS1, CGNL1, SEMA3C, FRRS1, NKX3-1, SLC39A10, FOXJ3, SORL1, SERPINE1, CELSR1, LGR5,
TMEM41B, HNF4G, ATP8A1, LRSAM1, CTTN, SLC6A20, METRNL, LRIG1, GRK3, SEMA6A, PPP1R15B, MTX3, NFIB, EHF, LGALS8, OLFML2A, FUT4, FAIM2, NACC1, PRX, BMAL1, SESN2, CASK, ZBTB7B, MED30,
F2R, FZR1, EEF2K, SLC29A1, GSE1, DNAAF4, DES, PAG1, CD70, UGGT2, PLEKHA8, IL20RA, ADGRE5, PPAN-P2RY11, ZNF609, SERTAD4, SH3RF3, ANO8, WEE1, GPR157, CA9, CDYL2, LRRC75B, TRIM6-TRIM34, CREG2,
MAP3K9, CNNM2, PAIP2B, NUCB1, SLC26A2, PRR15, FSTL4, HSPB1, MMP15, SLC1A1, SREBF1, ASB2, PHGDH, COL9A2, LIPG, ODF2L, CRYZ, LDLRAP1, RGS14, CTSH, FRMD3, CA13, IL4I1, IDI2, MYO5C,
AFDN, LRRC3, ERBB2, KCND1, AMER1, COL8A1, MPP3, WRN, TTC39A, GCNT3, CASTOR2, KCNMB4, MAN2A1, ANKZF1, BAHCC1, IL1RN, PROM2, MOV10, JAG1, CYP51A1, VILL, RNF149, ANKRD29, ATOH8, GMNN,
AVPI1, TP53I11, ST3GAL5, KMT2E, SIPA1L2, PTP4A3, SPRED2, EXPH5, BCL9, MAP2K6, ZNF768, NES, LTBP1, TRANK1, MYO9B, HSD17B4, IRAK2, PLEKHG3, EPG5, STK40, PCNX1, KLHDC10, CREB3L2, CDC42EP5, SELENBP1,
ARL10, RASEF, FDFT1, TRPV3, ERCC2, NCMAP, CD74, MYH14, FBH1, CAMK2G, GIPC1, MECOM, ST6GALNAC3, GALNT3, SNX25, ACSM3, MVP, SPRY1, CCNG2, ACSL6, FOXK1, PLOD2, CORO2A, SAMD11, UBA7,
BTN2A2, GAB2, CLCN5, TRAF5, CHD7, CRELD1, TPCN1, SH3BP1, SLC25A48, HIVEP1, TSTD1, ULK1, CCDC187, FGF23, SEPTIN2, DPEP1, NHS, PRSS8, ERBB3, TYW1B, NTHL1, PLXND1, TBC1D2B, PIH1D1, ERAP2,
COMT, CARD14, SGK1, FAT1, DIPK1B, TMPRSS3, HOXA10, CDCP1, IDH1, SLC25A37, TNFSF15, CD24, B4GALT4, CAMK2N1, TGFBR2, IRS1, AZGP1, SLC16A3, RNF43, CHRNA1, PDE10A, BIRC6, DYRK2, LITAF, ZSCAN20,
IL18, AHNAK2, NCAM1, PGM5, PTK2, PNRC2, PRDX5, ATP2B4, NPNT, POF1B, FGD3, KDM7A, METAP2, AP3D1, GPR39, SEMA4A, ETF1, JUP, CADPS, CORO1A, ZIC2, OSGIN2, IGF2, CPOX, CYP2R1,
RTN4RL1, SLC35A3, RXRA, EML4, OAF, ATP9A, CR2, ATXN7L3B, ADAM21, RORA, MCTP2, DSE, CD47, NPPB, HOOK3, ENTREP2, LYPLA2, TTLL1, CLCN3, DAPK1, GSPT2, C2CD2, CDC42BPB, RAB31, ERO1B,
BPNT2, EFNB2, RALGAPA2, SNX30, LRRC75A, PRR15L, BORCS5, RBM15, STEAP4, CD55, NOS1AP, DISC1, BST2, ZNF385C, STAT6, ANGPTL4, MAN1A1, RIC1, C6orf141, ZNF652, JCAD, PPARA, RHOBTB3, CORO7-PAM16, KANK1,
CADM1, HERC2, PANK3, ASIC1, DNAH10, GIMAP4, CYGB, TTC39B, FMNL3, TJP3, KREMEN1, TMEM141, NCS1, ARRDC3, NT5DC3, ANXA9, S100P, PIM2, SPAG9, LARP4B, ADAP1, XPR1, CNN3, OLFML3, HTR6,
NF1, EFHD1, LPCAT4, OAS1, NMU, NRP2, CYB5A, FRMD4B, ZNF853, ARHGAP9, GPR160, PTPRG, KNTC1, KCNK1, DOCK5, ADGRB2, MLLT3, CAMKV, HOXA11, DUOX2, ALDH3A2, HDGFL2, DRAM1, PFKP, INSR,
ZMIZ1, KRTAP5-2, CDON, MAP7, KIAA0232, UBXN2B, LMBR1L, IBTK, SMOC2, GAS1, MFNG, SCYL3, HLA-DMA, PPP4R4, SLC25A25, GRHL2, DGAT1, PAQR5, ACADSB, RNF24, DEGS2, KCNQ1, NRN1, BLTP1, CMBL,
SCRT2, SC5D, LRP3, FOXB1, HDAC6, MOSMO, MICAL2, SLC38A2, ENAH, NBEAL2, ZNF697, CAMK2D, IL4R, TMPRSS13, SUN2, TMPRSS2, MEN1, SSTR5, FUT2, IDI1, VGLL3, GPR3, KDM3A, B9D1, TNS3,
CHEK2, CLDN7, EGLN3, ABCC2, DIXDC1, KIF1B, SGSM3, TNFRSF10D, CTTNBP2, SYT13, HNRNPC, CGN, GGA2, GNG2, ACE, S100A9, HTR1D, SUSD4, SLC35F5, APOL6, FAM149B1, UNC119, PNRC1, GPRIN2, INPP4B,
PACRGL, L3MBTL4, SULT2B1, LLGL1, PALD1, TRIM15, EPN2, SH3PXD2B, MARCHF6, TNFRSF10B, DHRS3, DCAF6, NSD3, SPINT1, ARHGAP35, QPRT, UBR5, SYNJ2BP, AAK1, FOXA2, EPHB2, ROBO4, RNF123, TMEM63B, ANG,
DENND1A, SATB2, PITPNM3, ITGAV, USP6NL, UTRN, NHSL3, ZNF518B, KIF21B, SCNN1A, WWOX, RPS6KA1, EREG, AHCYL1, PRSS58, SIDT1, DUOXA2, TSHZ1, PROM1, GMCL1, PEDS1, TNFSF10, BCO1, ZKSCAN8, SMIM3,
ARHGAP24, GALNT2, PCDHAC2, TBL1X, UTY, MIDEAS, GIT1, RIMS3, BAIAP2L2, ST6GALNAC1, COXFA4L3, TRPM7, EPB41L2, OSBP2, IER3, DENND2A, CDK19, RALGAPB, SOD2, CRAT, UNC13D, LMCD1, PLIN3, KLK6, LRATD1,
SDC3, CPXM1, EML2, PLEKHG6, FZD10, MBOAT2, GRB10, LETM1, CCR7, ITGA5, CAMKK1, PYCR1, RREB1, BAIAP2L1, ACSF2, GYPB, CDC42SE1, RNASEH2A, SYTL2, LRFN1, ARHGAP31, HLA-DRA, ZNF395, FLVCR1, ITGB6,
GOLM2, PGAP6, ENO2, CRB3, DENND4C, IGF2R, MKNK2, CX3CL1, TSPAN15, DIP2B, TLR6, FYN, SLC16A13, DENND2C, RBCK1, FOSL2, NOX1, MSH4, NLRC5, EP400, P4HA1, METTL25B, CDC42BPG, MPG, TOX2,
BMP2, HHIP, DENND1C, LDLRAD1, ATL2, DOP1B, ZNF711, VSIG2, ALDH3B1, PDP2, ETS2, LRP5, CARMIL1, PLLP, ZFP90, ETS1, DYSF, LAMB1, ID3, PIK3C2B, ELOVL7, EXTL2, ANKRD37, DDIT4, KMT2C,
BHLHE40, WASHC4, MMAB, PLEKHG1, ABO, PAEP, GRPEL2, CTIF, ZNG1A, USP25, DUSP9, GTPBP2, EQTN, LURAP1L, TG, ERO1A, SEMA4B, AP5B1, PKP1, IL33, SYT12, EIF1AY, CAB39, RABGGTB, CASP4,
MGAT4A, CDH24, MARVELD3, PLPP2, PRMT2IP, ANKRD52, ADNP2, GALC, ANKRD24, PPFIA4, LRP8, SETD5, CLIC5, TSPAN13, UBE2W, SPEF2, HDAC11, SOX4, ENTREP3, CHRM1, EPHB3, MFHAS1, AOAH, VPS13C, CYFIP2,
SMAD4, BNIP5, IER5L, GJB2, NOA1, MUC20, AGO4, INPP5F, PGRMC2, MARK1, RNF213, STS, AVPR1A, PKN1, TMEM43, DOCK11, TMC5, BTAF1, FRAS1, GALNT12, KLF13, FOXP1, SAMD4B, AKAP13, GALNT8,
SRRM1, ARHGAP32, FBLN1, USP34, OVOL1, TRIB3, CXADR, GCA, PMS1, SCGB2A1, GAA, PFKFB1, PIK3AP1, FGFBP1, ASS1, RAB11FIP5, TFAP2C, IFT80, IGSF8, HFE, RPS6KA3, TPRG1, EGLN1, ITPRIPL2, PDXK,
ZDHHC18, SPTLC3, ITPR3, SPATA2L, TCN2, SUCO, CDH17, ETAA1, MANBA, NFIX, SULT1C4, GAS7, PHLPP2, TBC1D32, SMIM14, SNX27, PLPP3, FRA10AC1, CORIN, KRT20, GSTM3, PTK7, AOC3, YTHDC2, LIMCH1,
NR1H3, TIA1, MSMO1, ZYG11B, MGLL, SCARB1, STARD8, LPCAT1, C3, PLOD1, OR51B5, EHMT2, DHRS7, CRACDL, RNF217, SLC44A2, VWA2, SH3PXD2A, NEK9, DACT1, SLC25A6, ANKS1A, KLC4, KCNN1, MYRF,
ZNG1E, LYPD6, DDI2, ZNF585B, GAL3ST3, SERINC5, TMCC3, ADAM17, DENND5A, TTC3, UBASH3A, BTN3A3, HS1BP3, SMAD3, F3, EPN3, LGALSL, MPST, PLXNB2, AGR2, TBL1XR1, PPP1R3B, CHST15, BAZ2A, ATP2B1,
FBXL19, FAAH2, GFRA3, PARP12, ABCC4, CARM1, CMIP, INVS, FAM184A, EDA, CMTM4, ARHGEF16, PLXNA2, EPB41, TNFRSF25, PDK3, LRRC1, TACC2, TSKU, MTFR1, PLBD2, CHD3, PRRG1, SIAE, POU2F2,
TANC2, RBM15B, TC2N, SPTLC2, BMF, CYP26B1, FAM135A, IFNGR1, PALM, NEURL1B, CLEC16A, PCK2, KDM1A, FOXO4, MTMR4, KANTR, AFF1, ID1, CPE, TBC1D16, ELL3, ZNF117, COL17A1, RETSAT, GASK1B,
RAPGEF2, AP2A2, ADAM23, ABCG1, USP9Y, SYT7, ADD3, TCF7L2, SLC66A2, ARRB1, CTSD, SEMA3F, SLC25A23, CYP1B1, XYLT1, ATP2C2, SLC39A14, DTX2, HLTF, CKAP4, MVK, ABCD1, PLEKHF2, CDH15, CLSTN1,
LBR, LCOR, LRIG3, SLAIN2, ARHGEF12, EVX1, ACOT11, LRIG2, ANKRD50, BBS2, DDX39B, HERC1, SHTN1, SVIL, ST14, PARM1, EPB41L4B, DOCK8, KDM5D, F11R, QSOX1, VWA8, F2RL1, ZBTB21, GCC2,
AGTPBP1, SERPINA5, MUC5AC, ABCA12, DTX4, FASN, AFF4, CEMIP, GIT2, VSIG10, C1QTNF6, ANO7, SMCHD1, MYLIP, SLC9A7, SH3RF2, HERC4, SEPTIN3, SHB, DUSP16, KRT6B, CRYBG2, PIAS3, NRXN3, GAREM1,
DST, NECTIN1, ARL5B, PI4K2B, SIL1, CISH, IQGAP3, BRWD1, RAB27B, KIAA0408, GDPD3, SRMS, DPP4, SH3GL2, FNBP1L, PBX1, RAB7B, ACSS2, B3GALT5, SOCS4, AFAP1, STEAP3, FGD5, PFKFB4, NECTIN4,
TSGA13, BHLHE41, SH3D19, ARHGAP21, LPIN1, C1RL, CTDSP2, JPH1, NAALADL2, NR2F6, ALDH1B1, NAB2, CACUL1, SREBF2, PTPN3, SLC2A10, CDK9, TRAPPC8, ATP7B, TRAF1, KLF3, BTN3A2, TMEM170B, CARD10, B3GALNT2,
CABIN1, NUP210, HIGD1C, DMXL2, PFKL, TSPAN14, FZD9, KANSL1, ZNF703, FAM171B, FOXL1, VCL, PDCD4, ENPP5, PCP4, SCN4B, SNRNP48, UBE2L6, PLCXD1, BIK, CBL, NSD2, SLC6A6, PPP1R9B, SETX,
RASSF3, DENND2B, MYO6, ELK4, PLEKHH3, MAGI3, ERICH1, SLCO1B3, ZFP57, POLL, PTPN20, TRIM38, LONRF1, PHC1, EIF4G3, CABLES2, HOOK1, MYO18A, FOCAD, GPC3, DDX3Y, ZNF397, USP53, ST3GAL4, NFIA,
SQLE, MLXIP, PLTP, SLC45A4, MID1IP1, ISG20, CCNT1, C1orf21, FUT3, EPB41L1, HPCAL4, RAC2, CDC50B, DCBLD1, KIAA1217, DIS3L2, ZNF292, GET1, DENND1B, FZD4, BCL11A, PCSK9, CASP10, CA2, TRPM4,
LRP6, TTC19, RASD2, KHNYN, C3orf52, TGFBI, FHAD1, MSX2, C1D, SIPA1L1, DCUN1D4, S100A14, AMIGO2, RASGRF1, PEG10, MRPL43, GDA, HMGCS1, RELCH, MYO9A, CTTNBP2NL, STIM1, ARHGAP8, RNF39, PLCH1,
ALDH2, CAMK1D, OAS3, NEK6, VANGL2, PTAFR, GPR35, UAP1L1, BRD2, GNAL, TAC4, PRSS23, REL, GLG1, ST6GALNAC2, PRRC2A, HOXA3, FKBP8, MAPT, EGFR, PI4KA, NTN1, SEMA7A, JARID2, USP9X,
DGCR2, BTBD2, MVB12A, TRAF3IP2, FBXO3, CDX2, SPAM1, FHL2, NMRK1, RAB25, YIPF4, RGL2, CCSER1, TNFAIP8, IGSF3, LTN1, TPST2, RASSF6, EYA3, SCARB2, C1orf226, GGT6, EEF2, SCD, TRABD2A,
AUTS2, MARCKS, LMBR1, SEMA4D, UBR4, CDC42EP4, DSCAM, AACS, B3GNT5, FSIP2, ANKS6, OGFRL1, SCG5, ADGRG6, SNTB2, STAT5B, LAD1, ACACA, FABP3, SASH1, VHL, TMEM63A, EFHD2, TMEM270, CD276,
ZFY, CLMN, PRAC1, ANKRD22, LNX1, RAB29, PTPN7, PDGFRL, GNPTAB, ACD, FBXW9, EIF4E3, IFITM1, BAG3, NIPSNAP1, RPAP1, KIAA0930, TMEM65, ULBP1, TIPE2, PGAM4, ADAM15, PFKFB3, LGALS4, MAL2,
NBPF14, GRB14, CCL11, NEO1, ZNF320, FOXA1, IFT140, SACK1B, GOPC, PRR14L, RPS6KA2, TPP2, GXYLT2, SMDT1, LRP11, DMD, VPS13D, SH3BP4, LDLR, SCGB1D1, NEURL3, ADAM10, ATF4, TGFB2, DOCK1,
PLEK, MTARC2, NAA80, SRPX, RASGRF2, SOBP, AREG, EEF1A2, PELI1, FNIP1, KITLG, ASGR2, MLEC, KDM4B, AMOT, ERLIN2, PTPRF, FHIP2A, PCDHGA5, CCNB1IP1, RALGPS2, CHML, EDEM1, TEF, DYNC2I1,
SHANK2, ACVR1C, PLGRKT, PCDH7, RARG, GRIN2B, IL22RA1, CPNE7, FOXK2, ZNF638, NOD2, RRBP1, OGDHL, RAP1GAP, SLC44A4, RHOV, ARAP1, EGR2, SLC16A2, STAT4, EPHA1, STRN, KIAA1671, BDKRB2, POLR1D,
CEACAM1, IRF2BP2, HIP1, MXI1, TMEM53, CEBPB, MTCL1, BIN1, SLC38A1, SPTSSB, RHOB, C5orf15, STX10, AK7, IGFL2, SHH, ASB13, STK17B, SYNPO, ZMYM3, LINGO1, FSBP, LIMK1, ALCAM, MOCS1,
RAB30, PDPK1, C1orf115, AFTPH, CBFA2T2, CHI3L1, TTC7B, RASSF9, C1R, SFXN3, MEX3A, PIK3R2, HOXA5, IQSEC1, AMPD2, ZNF197, RIPK4, RNFT2, PRSS2, POU2F1, B3GNT3, DUSP2, LGALS3BP, USH1C, PHYHIPL,
WWC3, SLC37A3, ELOVL6, GRHL3, NDUFB7, TLN2, PODNL1, CDC50A, DOC2B, LIPH, MAP3K21, SBSPON, PHC2, IGSF9, STX3, IL2RB, SBK1, SIM2, UNC5B, HMGCR, WWP1, FHIP2B, INF2, PITX2, SNN,
SYT17, SEL1L3, DIP2C, PROCR, TMEM54, ZFP36L2, LAPTM5, ABCB10, CFAP263, ITGA2, PNISR, MYO1E, FAM161A, TFF3, NRBP2, HSBP1L1, LPGAT1, PTPRU, TBC1D8B, RAB11FIP4, GKN1, ATP1B1, WDR59, LAMA1, CSF1,
SLC9A1, RAB8B, TRIOBP, HOXA13, ABHD17C, SLC23A1, TLR3, GAN, ZNF280B, PERP, NR1D1, MAP4K2, TMEM178B, VANGL1, KCNA6, RAD50, PPM1J, STK32A, LRRC49, SPARC, AKR1C3, GSTO2, SIK2, MPZ, TMEM8B,
RAB15, CRYBG1, TTLL12, CLK3, NAP1L5, FAM13A, TEAD3, CEACAM19, LMO2, FRMPD3, SERTAD2, RHPN2, ENTPD3, EGR1, PDZD8, CD46, THBS3, CCDC186, LRRN1, SHROOM2, MTUS1, ARL2, NEIL2, VPS54, SESN3,
LEMD3, NEBL, TSPAN7, MORC4, PRKAB2, ZNF25, DENND11, PIGU, C1orf210, HIP1R, IRF2BPL, MYCBP2, ISX, TMEM144, GANAB, TRIM10, ACSL3, BNIP3L, MOCOS, B4GALT1, TTC13, PPP3CA, CBX6, PAPSS2, ZCCHC14,
ATP2C1, RASGEF1A, AP1M2, GK5, GLO1, RBSN, LARGE1, OTUB2, CHAC1, MIA3, CUL7, RIGI, ERN2, PTPN13, PLCE1, VEGFA, TBX3, GDF15, DSG2, ASPH, IGFBP4, LRRC55, SKI, PRSS12, GFPT1,
EFNB3, HSD17B7, MLLT10, SNAI3, PRG2, ERRFI1, ARHGEF10L, KRT71, VGLL4, NPY4R2, PGPEP1, NDRG1, FHIP1B, KIF13B, TNNC1, STPG1, SACK1E, CLN8, PLEKHA4, NCOA3, TGFBR3, ADCY7, N4BP1, ZBED6, FLII,
ADORA2B, COL11A2, NID1, SELENON, GATA6, SHC1, LRG1, SBF2, RAPGEF4, CHCHD10, TMEM135, NBEAL1, ASAP3, CCL2, SMG1, BCL2L14, INSIG1, ZNF516

Down-regulated or lower (1150):
AAR2 ABCA5 ABCB6 ABHD14A ABHD3 ABR ABTB3 ACADVL ACAN ACBD7 ACCSL ACOT8 ACTL10 ACTL7B ACTN1 ACTN4 ACTR5 ACTR8 ACTRT2 ACTRT3 ADAD1 ADAM7 ADGRE3 ADGRF1 ADI1
ADIRF ADRM1 AFAP1L1 AFF3 AFM AGPAT2 AHCYL2 AHRR AK1 AK5 AKAP10 AKAP12 AKAP8 AKR1E2 ALDH16A1 ALDH1A3 ALG3 ALK ALPK2 AMOTL1 AMOTL2 ANGEL2 ANKLE2 ANKRD1 ANKRD28
ANO1 ANO2 ANO4 ANO6 ANTXR1 AOC1 AOPEP AP3B2 AP5S1 APBB1 APCDD1 ARAF ARFGAP2 ARHGAP20 ARHGAP23 ARL14EPL ARL4C ARMC5 ARMC6 ARMC8 ARSG ASAP2 ASB10 ASB4 ASB6
ASIC2 ASL ASPHD1 ATAD3A ATG12 ATG13 ATP1B3 ATP6AP1 ATP6V0A2 ATP6V0C ATP6V1D ATPAF2 ATXN7L1 AXL B3GALT4 B3GLCT B3GNT6 BACE1 BAD BAG5 BAIAP2 BAMBI BAZ2B BCAP29 BCL11B
BCL2L1 BCL2L15 BCL7B BMAL2 BMP4 BORCS8 BPIFB4 BRD3OS BRD8 BRF1 BRINP2 BRMS1L BRPF3 BTBD6 C12orf43 C15orf62 C1GALT1 C1orf116 C1QTNF7 C2CD3 C3orf70 C3orf80 CAB39L CABYR CACNA2D3
CADM4 CALD1 CALHM2 CAPN1 CARD11 CASD1 CAV1 CAV2 CAVIN1 CAVIN2 CAVIN3 CCDC127 CCDC137 CCDC170 CCDC50 CCDC60 CCDC85B CCDC86 CCDC97 CCDC9B CCM2 CCN2 CCND1 CCNE2 CCNQ
CCNYL1 CCR3 CD44 CDC25B CDH11 CDIPT CDK13 CDK15 CDK2AP1 CDK2AP2 CDK6 CDK8 CDKN2A CDKN2B CDKN2C CDRT4 CEACAM18 CEACAM20 CELA1 CEMIP2 CENPV CEP19 CEP63 CFAP65 CHADL
CHKA CHLSN CHMP1B CHST2 CIAO1 CIZ1 CLDN1 CLDN11 CLIC3 CLPTM1 CLPTM1L CLTB CLU CNN2 CNPY2 CNPY4 CNTN1 CNTN6 CNTNAP4 CNTROB COA3 COG1 COL11A1 COL13A1 COL4A4
COMMD1 COMMD3-BMI1 COMMD5 COMMD8 COPS6 COQ10A CORO1B CORO2B COTL1 CPNE8 CPT1A CR1L CRCP CRMP1 CRY1 CSMD3 CSNK1G1 CSRNP2 CST3 CTAGE8 CTNNB1 CTR9 CTSA CTSZ CWC25
CXorf49B CYB561A3 CYBRD1 CYLD CYP1A1 CYP24A1 CYP26A1 DACH1 DAO DBN1 DBNL DBX2 DCBLD2 DCDC2 DCLK1 DCTN3 DCXR DDB2 DDRGK1 DDX27 DDX39A DDX49 DDX56 DGKK DHRS2
DHX30 DHX33 DHX37 DKK1 DLC1 DLG1 DLGAP4 DMTN DNAAF3 DNAAF5 DNAH8 DNAJA4 DNAJB2 DNAJB6 DNAJC15 DNAJC30 DNLZ DNPEP DOCK9 DOHH DOLPP1 DPEP3 DPH1 DPP3 DPP9
DRAP1 DTD1 DTX3 DUS4L-BCAP29 DYNLRB1 DYRK1A DYTN ECH1 EDAR EDN1 EGFL7 EGFLAM EIF2B4 EIF2B5 EIF4EBP2 ELAPOR2 ELAVL2 EMC10 EMC6 EMILIN3 EPHA2 EPHA4 EPN1 ERBB4 ERCC1
ERCC3 ERCC5 ERICH3 ERVK3-1 ESM1 ESRP1 ETFB ETV4 EVA1B EVA1C EXO5 EXOC1 EZH2 F13A1 FADS2 FAM120AOS FAM13B FAM169A FAM187B FAM222B FAM53A FAM90A20 FAM90A24 FASN FBXO17
FBXO27 FBXO33 FBXO39 FCRL4 FDX2 FERMT2 FEV FFAR3 FGF18 FGF19 FGF3 FGF9 FGFR1OP2 FIGN FIGNL1 FIS1 FKRP FLG2 FMN2 FN1 FN3KRP FOLH1 FOSL1 FOXJ1 FOXJ2
FPGS FREM3 FRG2B FRG2C FRY FTH1 FTL FYRD1 FYTTD1 FZD1 G6PC3 GAB4 GABARAPL1 GABRA3 GABRB1 GAGE12F GALNT14 GALP GARIN5B GARRE1 GAS2L1 GASK1A GCDH GDF11 GDF2
GDF5 GDNF GET4 GFER GGCX GGH GID8 GJD3 GLI3 GLUL GNA11 GNAI1 GNAI2 GNB2 GNG11 GNPDA1 GORASP1 GOSR1 GPATCH3 GPHRA GPR137 GPR50 GPR61 GPS1 GPX1
GPX3 GRM3 GRWD1 GTF2IRD2B GTPBP8 GULP1 H1-2 H2AC19 H2AC25 H2AC6 H2AJ H2AX H2BC11 H2BC12 H2BC4 H2BC5 H3C7 H4C15 HAS2 HASPIN HDAC9 HDGFL3 HEATR6 HEY2 HIRIP3
HM13 HMCN1 HMGA2 HMGCS2 HMGN3 HOXB2 HOXB5 HOXB8 HOXC8 HOXD9 HPCAL1 HPS5 HR HSDL1 HSPA1A HTR1E HTR5A HYPK ICAM3 IFI35 IFNA5 IFRD1 IFRD2 IGFBP6 IGFBP7
IGFL1 IGIP IL18R1 IL1RAPL1 IMPDH1 INAFM2 ING3 INKA2 INO80E INPP5D INPP5K INTS6 IQCC IQCJ-SCHIP1 IQGAP2 IRAG2 IRF1 IRGC IRS2 ITFG2 ITGA1 ITGA4 ITGB5 ITPA ITPK1
ITPRID2 ITSN2 IVD IWS1 JPH2 KAT2A KATNAL1 KCND2 KCNJ4 KCNU1 KCTD5 KDELR2 KDM2A KEAP1 KIAA1755 KIF1C KIF2B KIZ KL KLF17 KLHDC7A KLHL18 KLHL21 KPRP KRABD5
KRIT1 KRT13 KRT19 KRT33A KRT34 KRT8 KRT80 KRT81 KRTAP1-5 KRTAP10-7 KRTAP2-3 KRTAP4-11 KTI12 LACC1 LAGE3 LAMC2 LAMP1 LAMTOR1 LANCL2 LCN8 LENG1 LEPROT LGALS1 LGALS9C LIMS2
LINGO2 LMAN2 LMNA LOXHD1 LOXL3 LOXL4 LPA LRCH3 LRGUK LRP1B LRRC30 LRRC53 LRWD1 LSR LTBP3 LYPD5 LYZL1 MAB21L4 MAD1L1 MAGEB10 MAGEC1 MAGI1 MALRD1 MAMDC2 MAML1
MAP1LC3B MAP2K3 MAP3K3 MAP7D2 MAP7D3 MARCHF4 MAVS MBLAC1 MCAM MCRS1 MCTP1 MECP2 MED21 MED24 MEIS3 MEPCE MEX3B MFN2 MFSD12 MFSD6 MGME1 MITF MMGT1 MOCS3 MOGAT1
MPDU1 MPP4 MPP7 MRAS MRGBP MRM1 MROH2B MROH8 MROH9 MRPL38 MRPS11 MRPS2 MRPS34 MSANTD3 MSRB3 MSX1 MTA2 MTERF1 MTLN MTM1 MTMR1 MTO1 MUC17 MUC19 MUCL1
MUSK MXRA5 MXRA7 MYBL1 MYCBP2 MYD88 MYEF2 MYEOV MYH16 MYH6 NAA30 NACA2 NAGK NANOGP8 NAPSA NBPF4 NBR1 NCALD NCAPH2 NCOA1 NCOR1 NDEL1 NDUFA12 NDUFAF8 NDUFS6
NEDD9 NEFL NEFM NELFCD NELL2 NETO2 NFKBIB NFRKB NFYC NGFR NINJ2 NKAIN3 NKD1 NKIRAS2 NLGN4Y NLK NLRP8 NMNAT2 NMT2 NOCT NOL6 NOSIP NPEPL1 NPFF NPPC
NR0B1 NR0B2 NR1H2 NR2F1 NR3C1 NRG3 NRP1 NRSN2 NSUN5 NTRK2 NUP62 NXF1 OAS2 OBSL1 OLFM1 OOSP4A OPHN1 OPTN OR14C36 OR1E2 OR2F2 OR2M2 OR2M5 OR2T34 OR4M1
OR51T1 OR52J3 OR56A3 ORAI2 ORC6 ORMDL3 OS9 OSBPL10 OSER1 OTUB1 OTUD4 OTULINL OVCA2 OXGR1 OXR1 P3H4 PAAF1 PADI1 PALS1 PAPOLB PAQR7 PAX6 PAX7 PCDH10 PCDHA11
PCDHA2 PCDHA3 PCDHA9 PCDHB6 PCLO PCSK1N PCSK5 PCYT1A PDAP1 PDCD2L PDCD6 PDE4D PDGFB PDK2 PDS5B PDZRN4 PEA15 PEG3 PELO PEPD PHF14 PHLDA1 PHLDA3 PHLDB1 PHLDB2
PHLDB3 PHPT1 PIGS PIGT PIGW PIP4K2C PIP5K1B PKIG PLA2G1B PLA2G7 PLAU PLEKHB1 PLK2 PLOD3 PLPP4 PLPP5 PLPP6 PLPPR4 PMEL PNMA2 PNMA8B POC1B POLDIP2 POLE4 POLR2I
POMT1 PON2 POP7 POPDC3 POTEF PPFIBP1 PPME1 PPP1CA PPP1R15A PPP2R3A PPP3CA PPP6R1 PRAG1 PRDM1 PREB PRICKLE1 PRKAR1B PRKCA PRKCZ PRMT2 PRMT8 PRPF6 PRR23B PRR23D2 PSD4
PSG5 PSG8 PSMA7 PSMA8 PSMB10 PTGR1 PTMS PTPN12 PTPN14 PTPN21 PTPRN2 PTPRQ PTPRT PTRHD1 PTTG1IP PURA PURB PUS3 PXDC1 PXMP4 PYGB RAB1B RABGEF1 RAPGEF1 RAPGEF3
RASA2 RASGRP3 RASSF8 RBKS RBL1 RBM42 RBM48 RBMS2 RBP1 RCC1L REC114 RECQL5 REEP1 RELA RELB RET REXO4 RFLNB RFTN2 RGL4 RGPD1 RIMBP3C RMND5A RNASE3 RNASEH2C
RND3 RNF141 RNF216 RNF227 RNF6 RP9 RPL28 RPRD1B RPS6KL1 RPTN RSRC1 RTN1 RTN3 RUBCNL RUFY1 RUNX1 RUNX3 RWDD2B S100A10 S100A2 S100A3 S100A4 SAFB2 SAGE1 SALL1
SAMD10 SAMD4A SAMHD1 SAMM50 SART1 SAYSD1 SCAF1 SCAND3 SCARA3 SCN10A SCN5A SCRN1 SDF4 SEC14L4 SEC31A SECISBP2 SELENOV SELENOW SENP1 SENP5 SERPINB2 SERPINB9 SERPINF1 SERPINH1 SETDB2
SFMBT1 SFTPA1 SH2D4A SH3BGRL3 SH3RF1 SH3TC2 SHKBP1 SHOC1 SHROOM3 SIGLEC12 SIGLEC7 SKIL SLC10A3 SLC12A3 SLC12A4 SLC16A6 SLC18A3 SLC20A1 SLC22A10 SLC22A6 SLC25A14 SLC25A20 SLC26A4 SLC2A14 SLC2A3
SLC2A6 SLC2A9 SLC30A7 SLC32A1 SLC35A5 SLC35C1 SLC35D1 SLC38A3 SLC3A2 SLC40A1 SLC43A3 SLC46A1 SLC48A1 SLC49A4 SLC4A1AP SLC52A2 SLC5A8 SLC6A17 SLC6A18 SLC6A3 SLFN11 SLFN12L SLFN5 SLU7 SLURP2
SMG5 SMIM10 SMPD2 SMUG1 SMURF1 SNTA1 SNX15 SNX8 SNX9 SORBS1 SORBS2 SORCS1 SORCS3 SORT1 SOX2 SP7 SP8 SPAG16 SPAG7 SPANXA2 SPATA31A3 SPATA31A6 SPATA31H1 SPATA33 SPATS2L
SPIN2B SPPL2C SPTAN1 SRD5A3 SRRM5 SSH2 SSNA1 ST7L STC2 STK10 STK35 STMN3 STRADA STXBP3 SUMF2 SUPT20HL1 SUPT7L SV2A SYDE1 SYNPO2L SYS1 SYT1 TADA2B TAF6 TAPBPL
TARBP2 TAS1R2 TAX1BP3 TBX18 TBXT TCEAL2 TCEAL6 TCF19 TCP11 TCP11X2 TCTA TDRD15 TECTB TENM2 TEX13C TGFB1I1 TGIF1 TGM2 TGOLN2 THSD7A THSD7B TIMP2 TIPARP TLR4 TM4SF1
TMED1 TMEM101 TMEM11 TMEM115 TMEM132D TMEM138 TMEM139 TMEM184A TMEM198 TMEM200C TMEM214 TMEM235 TMEM239 TMEM45A TMEM45B TMEM47 TMOD3 TMPRSS12 TMSB15B TNFRSF11B TNFRSF12A TNFRSF1B TNIK TNIP2 TNRC6A
TOPAZ1 TOR1B TOR3A TP53 TP53I3 TP73 TPD52L2 TPRA1 TRAK2 TRIM24 TRIM29 TRIM42 TRIM7 TRIP6 TRMT61A TSEN34 TSKS TSPAN3 TSPAN31 TSPAN5 TSPY10 TTC29 TTLL8 TTPA TUBB2A
TUBB2B TUBB4B TUBB6 TUBGCP5 TXNRD2 U2AF1L4 UBALD2 UBE2M UBE2S UBL3 UBXN1 UCN3 UCP1 UCP2 UGCG UMOD UQCC2 USP11 USP17L2 USP17L22 USP17L7 USP4 VAMP5 VCAM1 VIM
VPS26B VPS33A VPS51 VSIR VTI1B WDR53 WDR6 WDR74 WNT16 WNT5A WNT6 WNT9A WRAP53 WRNIP1 WSCD2 WWC2 XRCC1 YARS2 ZAN ZBED2 ZBED5 ZBTB35 ZBTB38 ZC3HC1 ZDHHC24
ZFAND2B ZFHX3 ZFP3 ZFP30 ZFPM2 ZFX ZGPAT ZHX1-C8orf76 ZIC1 ZIC4 ZKSCAN5 ZMAT1 ZMAT2 ZMAT3 ZMYM5 ZMYND8 ZNF135 ZNF302 ZNF45 ZNF502 ZNF506 ZNF512B ZNF525 ZNF547 ZNF566
ZNF569 ZNF570 ZNF582 ZNF622 ZNF630 ZNF682 ZNF723 ZNF746 ZNF75A ZNF784 ZNF790 ZNF792 ZNF804A ZNF830 ZNF844 ZNF93 ZNFX1 ZNHIT1 ZNRD2 ZNRF2 ZPR1 ZSCAN22 ZSCAN25 ZSWIM3 ZYX
